# LJP006 HA1E 24H-BMS-387032-3.33

Organism: Homo sapiens
Source: Enrichr library LINCS L1000 Chem Pert
Set type: genes differentially expressed after treatment with a drug or compound
Resource: https://clue.io/

Up-regulated or higher (201):
SULF1, CSTA, SNX10, HSD11B1, TCTN1, SCG2, DKK3, COLEC12, CHST1, FCER1G, COL3A1, MMP9, LTBP1, RBP4, AZGP1, TMEM45A, PTPRC, TPSB2, ADD3, TIMP3, JAG1, EGFL6, ITGAM, HLA-DQA1, SLC6A8,
LAPTM5, PLTP, CXCL10, AAMDC, FRZB, EDNRA, GPM6A, CCL8, THBS2, VWA5A, LYZ, RGL1, SLC2A3, CD44, SFRP4, CERS6, CD3D, FOS, CYBB, MDK, CD74, EGR2, TMEM231, SLAMF8, A2M,
IFITM1, DLK1, H2AC6, TMEM158, NR4A2, TIPARP, SPDEF, SERPINA5, PEG3, IL7R, COXFA4L2, CHI3L1, FMO2, PLAGL1, CA2, CCL5, TF, SPARCL1, MOXD1, CP, MAGEA3, EIF5A, MEIS2, IFITM3, NMU,
PCSK1, ALDH5A1, SELENOP, C2, ADCY1, PCOLCE, HCLS1, GLT8D2, CRABP1, GUSBP3, IL1A, GPC4, COL21A1, CXCR4, SCG5, RGS16, LAMP3, IGFBP2, COL6A1, TPP1, FEZ1, DHRS3, TREM2, NEBL, TYROBP,
NUCB1, LAMP2, BTG2, EPHX1, FOLR1, SSPN, IDS, FST, RGS1, FPR3, ACKR3, CCL20, PARM1, ASPN, KCNJ2, COL5A2, TOX, ZNF264, CCL4, PDGFRA, PRKAR2B, EFHC2, FLT1, PLCB1, IL13RA2,
XCL1, FGFR3, H2BC5, PTN, PLVAP, TWIST1, PPP1R16B, MAN1A1, CFB, FOSB, SERPINF1, MAN1C1, ITFG1, SERPING1, GPNMB, CD47, SORL1, KMO, CALR, CPE, SERPINA3, CFI, C1QB, FKBP9, ITM2A,
RNASET2, ZNF331, CTSK, HES1, COL1A2, ARHGAP25, STC1, CYP2J2, CXADR, CXCL9, CTSC, CCND2, EGR1, H1-2, C1QA, CADM1, ADIRF, TPSAB1, ANGPTL2, GM2A, CCRL2, SERPINA1, CPB1, COL6A3, ENPP2,
C3, ITGA4, IFI6, LGALS3BP, PRSS21, MSR1, ATF3, PRAME, IFITM2, ADH1B, RCAN2, COL10A1, SPON2, COL11A1, AQP1, MXRA5, CTSZ, RGCC, PCOLCE2, SYBU, TRIM2, APOE, RARRES2, MAGI2, ISYNA1,
NCF2

Down-regulated or lower (87):
PLK1 PWP1 UBE2S LSM6 PACSIN2 SLC25A37 ABL1 TUBB2A USP1 EIF4E RCHY1 CCNA2 DLGAP5 CRK HOXA5 TUBB4B CDC20 SRSF3 TRAPPC3 UBE2C ARPC5L TIMM9 POLE2 PSMG1 KRT10
CBR3 SYNCRIP TBC1D4 ATP1B1 TLE1 SLC7A1 WEE1 HMGCS1 BASP1 DNAJB1 TPX2 MET AURKB AHNAK MYO10 SCAND1 MRPS2 POP4 MARCKS H2AX U2AF1 SPTLC2 MEGF9 NNMT ATMIN
PLK2 UBE2I SFN HOXA10 UNG CRISPLD2 DNAJC9 RASA1 FZD7 CENPA TXLNA AKR1B10 MELK RBM14 XBP1 VCAN CDC25B EIF5A LXN GRSF1 FBL GRB10 PCNA DKK1 S100A7
UGCG AURKA KRT1 HMOX1 TUBB3 DLC1 GLOD4 TMPO HNRNPD CDC6 CSE1L KRT16
